Gene list: BRD-K50140147_NVP-TAE684_HME1_3_h_0.37_um
Species: Homo sapiens
Database: Harmonizome dataset LINCS L1000 CMAP Signatures of Differentially Expressed Genes for Small Molecules
Set type: small molecule perturbation
Association: gene-small molecule associations by differential expression of gene following small molecule perturbation
Measurement: gene expression by L1000 assay

Increased expression (70):
- 1060P11.3
- ABHD4 (abhydrolase domain containing 4, N-acyl phospholipase B)
- ADD3 (adducin 3)
- ANK3 (ankyrin 3)
- ARL6IP5 (ARF like GTPase 6 interacting protein 5)
- BTG1 (BTG anti-proliferation factor 1)
- C7 (complement C7)
- CBR3 (carbonyl reductase 3)
- CCNG2 (cyclin G2)
- CDH11 (cadherin 11)
- CDKN1B (cyclin dependent kinase inhibitor 1B)
- CDKN1C (cyclin dependent kinase inhibitor 1C)
- CEBPD (CCAAT enhancer binding protein delta)
- CRYAB (crystallin alpha B)
- DAPK1 (death associated protein kinase 1)
- DDX10 (DEAD-box helicase 10)
- EAPP (E2F associated phosphoprotein)
- EFNA1 (ephrin A1)
- EGR1 (early growth response 1)
- EPHA4 (EPH receptor A4)
- FOSB (FosB proto-oncogene, AP-1 transcription factor subunit)
- FRZB (frizzled related protein)
- GBP2 (guanylate binding protein 2)
- GPNMB (glycoprotein nmb)
- HECA (HECA ribonucleoprotein granule regulator)
- HERPUD1 (homocysteine inducible ER protein with ubiquitin like domain 1)
- HMGB2 (high mobility group box 2)
- HOXA5 (homeobox A5)
- HOXC6 (homeobox C6)
- IGHM (immunoglobulin heavy constant mu)
- IGL (immunoglobulin lambda locus)
- KDM3A (lysine demethylase 3A)
- KLF2 (KLF transcription factor 2)
- KLF6 (KLF transcription factor 6)
- KLHL21 (kelch like family member 21)
- LDB2 (LIM domain binding 2)
- LGALS3 (galectin 3)
- MAN1A1 (mannosidase alpha class 1A member 1)
- NEU1 (neuraminidase 1)
- NFIL3 (nuclear factor, interleukin 3 regulated)
- NFKBIA (NFKB inhibitor alpha)
- NNMT (nicotinamide N-methyltransferase)
- NOTCH2NLA (notch 2 N-terminal like A)
- NPY1R (neuropeptide Y receptor Y1)
- NR4A2 (nuclear receptor subfamily 4 group A member 2)
- PAWR (pro-apoptotic WT1 regulator)
- PEG3 (paternally expressed 3)
- PER1 (period circadian regulator 1)
- PIK3IP1 (phosphoinositide-3-kinase interacting protein 1)
- PNRC1 (proline rich nuclear receptor coactivator 1)
- PTPN13 (protein tyrosine phosphatase non-receptor type 13)
- RGS2 (regulator of G protein signaling 2)
- SARAF (store-operated calcium entry associated regulatory factor)
- SAT1 (spermidine/spermine N1-acetyltransferase 1)
- SCGB2A2 (secretoglobin family 2A member 2)
- SERPINE2 (serpin family E member 2)
- SESN1 (sestrin 1)
- SIK1 (salt inducible kinase 1)
- SKAP2 (src kinase associated phosphoprotein 2)
- SLC16A4 (solute carrier family 16 member 4)
- TARBP1 (tRNA guanosine 2 -O-methyltransferase TARBP1)
- TCF4 (transcription factor 4)
- TCIM (transcriptional and immune response regulator)
- TMT1A (thiol methyltransferase 1A)
- TNFAIP3 (TNF alpha induced protein 3)
- TNFSF10 (TNF superfamily member 10)
- TSC22D3 (TSC22 domain family member 3)
- TXNIP (thioredoxin interacting protein)
- VCAM1 (vascular cell adhesion molecule 1)
- YPEL5 (yippee like 5)

Decreased expression (53):
CSTA, DHRS9, IL1RN, MYC, IL1B, PHLDA2, NOP16, WWC1, PI3, LTF, GNAS, CHST2, ADRB2, G0S2, SERPINB2, SLC4A4, MGLL, CCNE2, DUSP14, CDK5R1, PTGS2, ASPH, GADD45B, CDC25A, PTPRN2,
ETS1, CCND1, AXL, SNAP25, WFDC2, JUN, DMBT1, MAT2A, EHD1, PTPRO, NREP, ASS1, HPGD, FOSL1, MAP2K3, PPIF, TMEM158, FUT4, RRS1, PDGFA, GRPEL1, TSPYL5, CDCA4, NSG1, PFKFB3,
ST18, MYO1B, GOLT1B
